# BRD-K40329609_NCGC00184830-01_HEPG2_6.0_h_10.0_um

Organism: Homo sapiens
Source: Harmonizome dataset LINCS L1000 CMAP Signatures of Differentially Expressed Genes for Small Molecules
Set type: small molecule perturbation
Association: gene-small molecule associations by differential expression of gene following small molecule perturbation
Measurement: gene expression by L1000 assay

Increased expression (101):
- 1060P11.3
- ARHGAP29 (Rho GTPase activating protein 29)
- ARHGDIB (Rho GDP dissociation inhibitor beta)
- ASPN (asporin)
- ATF5 (activating transcription factor 5)
- BACH2 (BACH transcriptional regulator 2)
- BAMBI (BMP and activin membrane bound inhibitor)
- BASP1 (brain abundant membrane attached signal protein 1)
- BCHE (butyrylcholinesterase)
- CAV1 (caveolin 1)
- CAV2 (caveolin 2)
- CCNE2 (cyclin E2)
- CD24 (CD24 molecule)
- CD44 (CD44 molecule (IN blood group))
- CD9 (CD9 molecule)
- CDH11 (cadherin 11)
- CDH6 (cadherin 6)
- CDK5R1 (cyclin dependent kinase 5 regulatory subunit 1)
- CEP15 (centrosomal protein 15)
- CITED2 (Cbp/p300 interacting transactivator with ED-rich tail 2)
- CLDN10 (claudin 10)
- COL11A1 (collagen type XI alpha 1 chain)
- COL1A1 (collagen type I alpha 1 chain)
- COL3A1 (collagen type III alpha 1 chain)
- COL5A2 (collagen type V alpha 2 chain)
- CSNK2A2 (casein kinase 2 alpha 2)
- DCN (decorin)
- DEFB1 (defensin beta 1)
- EFNB2 (ephrin B2)
- EGLN3 (egl-9 family hypoxia inducible factor 3)
- EIF5A (eukaryotic translation initiation factor 5A)
- EMX2 (empty spiracles homeobox 2)
- ENPEP (glutamyl aminopeptidase)
- FAM3C (FAM3 metabolism regulating signaling molecule C)
- FZD6 (frizzled class receptor 6)
- GALNT7 (polypeptide N-acetylgalactosaminyltransferase 7)
- GATA3 (GATA binding protein 3)
- GLG1 (golgi glycoprotein 1)
- GOLM1 (golgi membrane protein 1)
- GRN (granulin precursor)
- GULP1 (GULP PTB domain containing engulfment adaptor 1)
- H2AC6 (H2A clustered histone 6)
- H2BC5 (H2B clustered histone 5)
- HECA (HECA ribonucleoprotein granule regulator)
- HGF (hepatocyte growth factor)
- HLA-DQA1 (major histocompatibility complex, class II, DQ alpha 1)
- HLA-DQB1 (major histocompatibility complex, class II, DQ beta 1)
- HP (haptoglobin)
- HSP90B1 (heat shock protein 90 beta family member 1)
- IFI16 (interferon gamma inducible protein 16)
- IGF1 (insulin like growth factor 1)
- IGFBP2 (insulin like growth factor binding protein 2)
- JAG1 (jagged canonical Notch ligand 1)
- KDM5B (lysine demethylase 5B)
- KLK8 (kallikrein related peptidase 8)
- KMO (kynurenine 3-monooxygenase)
- LEF1 (lymphoid enhancer binding factor 1)
- LRRC17 (leucine rich repeat containing 17)
- LY96 (lymphocyte antigen 96)
- MAGEA4 (MAGE family member A4)
- MAGT1 (magnesium transporter 1)
- MEIS2 (Meis homeobox 2)
- MS4A3 (membrane spanning 4-domains A3)
- MTSS1 (MTSS I-BAR domain containing 1)
- NIBAN1 (niban apoptosis regulator 1)
- NID1 (nidogen 1)
- NPL (N-acetylneuraminate pyruvate lyase)
- NRP1 (neuropilin 1)
- PBX1 (PBX homeobox 1)
- PKIA (cAMP-dependent protein kinase inhibitor alpha)
- PTGER4 (prostaglandin E receptor 4)
- PXDN (peroxidasin)
- RCBTB2 (RCC1 and BTB domain containing protein 2)
- REEP5 (receptor accessory protein 5)
- RGS16 (regulator of G protein signaling 16)
- RUNX1T1 (RUNX1 partner transcriptional co-repressor 1)
- S100A8 (S100 calcium binding protein A8)
- S100A9 (S100 calcium binding protein A9)
- SCNN1A (sodium channel epithelial 1 subunit alpha)
- SCPEP1 (serine carboxypeptidase 1)
- SERPINB9 (serpin family B member 9)
- SERPINI1 (serpin family I member 1)
- SH3BGRL (SH3 domain binding glutamate rich protein like)
- SLC3A1 (solute carrier family 3 member 1)
- SOX11 (SRY-box transcription factor 11)
- SPARC (secreted protein acidic and cysteine rich)
- ST6GALNAC5 (ST6 N-acetylgalactosaminide alpha-2,6-sialyltransferase 5)
- SULF1 (sulfatase 1)
- TACSTD2 (tumor associated calcium signal transducer 2)
- THSD7A (thrombospondin type 1 domain containing 7A)
- THY1 (Thy-1 cell surface antigen)
- TKTL1 (transketolase like 1)
- TMSB15A (thymosin beta 15A)
- TMSB15B (thymosin beta 15B)
- TNFSF10 (TNF superfamily member 10)
- TRIB2 (tribbles pseudokinase 2)
- TWIST1 (twist family bHLH transcription factor 1)
- VCAM1 (vascular cell adhesion molecule 1)
- WLS (Wnt ligand secretion mediator)
- WT1 (WT1 transcription factor)
- YPEL5 (yippee like 5)

Decreased expression (67):
LAT2, PDXK, RRP1B, TSKU, ARPP19, MYC, MRPS30, HSPA8, GRWD1, MAP7, ZBTB20, PROM1, SNX11, MALL, AKR1B10, PARP2, SCRG1, HOPX, MX1, CDCA4, TSC22D1, ZNF146, FHL2, MGLL, ANKRD27,
GABPB1, CGA, CLIP2, CEBPG, GSTO1, CEBPA, SOX9, RELN, MSL1, TIMM9, DDX42, CCNA2, CEBPB, ABLIM1, CXCL8, ZNF318, IER3, WIPF2, TCERG1, PTP4A1, XBP1, RPL10, ODAM, FGFR3, AKR1C3,
TNFAIP3, DCK, SIK1, TSEN2, SEL1L3, CRYAB, TF, FCGBP, RNF128, KANK1, POLR2I, TRAPPC3, MCL1, AMD1, HMGCS2, JMJD6, DNAJB1
